# Vorinostat-Resistant Hct116 Vorinostat-Resistance Candidate GSE56788 13

Organism: Homo sapiens
Source: Enrichr library RNAseq Automatic GEO Signatures Human
Set type: genes differentially expressed between conditions of a GEO RNA-seq study

Up-regulated or higher (250):
TBC1D3L, RAB23, BRD2, BIVM, APOBEC3C, HPSE, BMPR2, GPD2, BAK1, PMAIP1, MARVELD1, RUNX1, MID1, ANKRD52, ORAI2, OSBPL3, KLK6, KLK7, MPZL3, LCA5, AGO3, RP11-475C16.1, SLC35E2B, MARK3, LOXL1,
AKIRIN2, VASH2, JAG1, FARP1, PHTF1, FLOT2, ABI2, CASP7, PTPN21, PSD4, LIMD1, STK39, ATP6V0E2, PIK3R1, CYFIP2, PIGX, VAT1L, ADGRL2, UBE3C, PHF6, CSTPP1, RNF182, DSC3, PANX1, JOSD1,
RHBDD2, CAB39, LAMA2, TMX4, NIPAL2, ADAM19, TFE3, ATP2A3, CCDC74A, SEMA3C, BMP2K, LINC02210, L3MBTL3, SLC20A1, PHLPP2, ARL5A, CDKN2C, TNIK, TMEM68, KLHL2, YAP1, KIDINS220, TOP6BL, TTPAL, KAT14,
TRIB1, TMPRSS4, NT5C3A, ADIPOR2, MFAP3L, CYRIB, WNK1, PTP4A1, ZUP1, AAGAB, DISP1, PRRC2B, PLEKHJ1, MEX3A, SSH1, LHFPL2, BTBD3, PBX3, DDX60L, GK5, FAM219A, CEND1, CNTNAP2, SCMH1, SMAGP,
CHN1, SYT11, IFT57, BAG1, CSTF3, LONRF2, DMXL2, CENPV, SERPINB5, MCC, AKAP13, TMSB15A, SNAP23, EMP2, KRT23, BMI1, PPP2CB, ARK2C, DAP, TCF19, DCLK1, VASH1, RP9P, SLC39A8, EML1,
ATF5, GOLGA2P7, GAS6, SCN3A, OTUD3, ALDH5A1, CHLSN, PTPN3, ABAT, TGFBR2, IL17RD, GLIPR2, UBE2Q1, HES6, DCP2, ARL4C, CAPRIN2, PHF20, TMEM98, ACAD11, SYTL2, ID2, SLC4A8, TFCP2, KIF3A,
SYNE2, RGL1, OAS3, DUXAP9, RGL2, AC107983.4, C19orf25, ARNT2, HSBP1L1, PLCB4, DUSP4, DPYSL5, MAP2, HGSNAT, KLK5, DDAH1, VOPP1, MAP1A, NBPF9, RAB10, CDK8, DLEU1, ATXN1, AC240274.1, TECPR2,
CC2D2A, ITPRIPL2, CCDC92, FBXW7, CDC42SE1, LRRC37BP1, KLHL42, ABCC5, AC125232.1, DCTN5, DICER1, THUMPD2, EIF4G3, CRYBG1, RAF1, MAP4K4, H2AC6, CDK16, GPBP1L1, MSRB3, UBE2H, NBPF1, TLK1, TPM1, ITGB8,
SGCB, NT5M, SFMBT1, KCNH3, SELENOO, CDC16, SLC71A3P, AGO2, STK3, NECTIN3, KSR2, PAM, EHBP1, MVB12B, MOSPD1, MAPRE2, MCUR1, SH3TC2, CYB5D2, LMO7, EIF1B, BMP4, GPBP1, SNX11, AXIN2,
RAB4B-EGLN2, HIVEP3, VSNL1, PRKX, RAB36, HSPB8, IDS, ANKS6, TUBA1A, RIMS2, HMGA2, STK38, PPP3CA, PIK3R3, DPP3, PPP1R15A, RNASEL, TNKS2, NR4A2, LRRC37A4P, KIF5C, RUBCN, LMBR1L, SESTD1, CAMSAP2

Down-regulated or lower (250):
LRRC58 SLC9A7 PPIB ARNT GAPDH ASNS IPO8 SNX5 MARF1 GTF2A1 PDIA4 ETNK1 RHOQ RNF138 DUSP5 QSOX2 PLAU CHAC1 RBSN FCF1 FTL NFE2L3 TMEM41B P4HB CFAP97
MAP3K2 DHFR CPOX WARS1 TOB1 KCTD10 EI24 BTAF1 PAPOLG IVD EXOC5 COLGALT1 C6orf89 SDC4 UBXN4 DHRS3 CCNY TNFRSF10D G3BP1 TRIB3 MFAP3 VAMP7 SELENON CLDND1 HNRNPH3
PCK2 NPC2 CPNE7 PRKACB CSTF2T TK1 STC2 RACK1 FBXO21 FLII TMX1 SHMT2 STRN TMED9 TMED7 CIAO1 ERP29 HSPA5 TXNRD1 CSNK1A1 SHPRH SLC1A5 CCAR2 PCYOX1 KRT18
EEF1D QSOX1 SLC35D1 DDIT4 PHC3 ELL2 PTBP3 TPM2 VCF1 GLUL ALDOA MAP3K7 MCAM JDP2 PSAT1 GPI RAB11FIP2 DNAJC3 RBP7 WSB2 ELK4 GPT2 OCLN USP12 DDOST
SLC7A11 RPN2 TMEM208 RPLP2 YWHAE EIF3L OTUD7B GFPT1 POLD1 GRPEL2 KRT7 SMC5 MARS1 AIFM1 ATP2A2 FNDC3B SGPL1 GTPBP4 TARS1 SERINC3 KDM3A CHORDC1 HSPB1 HTRA2 MLEC
PTMA PSAP STYX WDR18 EIF2S2 CDH1 APMAP MCM4 BANF1 MTMR6 PWP2 UPP1 MTA2 EMC1 NBR1 SYNJ2BP SLC7A5 USF2 UBA52 NUCB1 TAF5 LSM14A IMPDH2 SLC25A5 HSP90AB1
TXNDC5 RPS23 PHB2 RP11-159J3.1 RPS20 HLA-B NME2 LIN7C EGFR LIMA1 ELK3 SCAMP1 NPTN ZNF652 GNA13 OXSR1 ALDH1A3 CH507-9B2.5 CA2 SECISBP2L RPS16 HSPE1 TMEM87A SLC4A7 HLA-C
INTS14 CHML SNRPD2 HECTD3 NOMO1 UBXN1 ARPC5 CNOT6 MCM3 HLTF HLA-A OAZ1 MAGEB2 TIMM44 ACSL4 TOB2 CRTAP GARS1 TOMM22 RPS21 CDC73 MKRN2 UHMK1 NOMO2 EIF3K
HOXB9 IMPACT CCDC97 DHRS2 FUBP3 CYBA RPL19 YARS1 JTB AARS1 SRD5A1 SPTLC1 HMGA1 MRPL10 ARPC1B TRUB1 MED23 ERRFI1 RPS29 ADAM9 MRPS27 ADAM17 LIPA RPL18A SLC3A2
RPL14 NFKB2 GOT1 ITGB1P1 BROX PYCR1 DIXDC1 AGPS ENO1 NHP2 PLOD1 IRS1 RFC1 LGALS3BP CKAP4 BLTP2 EEF2 RAB12 TMEM123 SYPL1 ESYT2 RPL8 ICAM1 LAMP2 RPS5

Study: GSE56788
